Gene set: Bcrna-Seq Leucocytes Meningitis Bm GSE163196 1
Species: Homo sapiens
Database: Enrichr library RNAseq Automatic GEO Signatures Human
Study: GSE163196
Set type: genes differentially expressed between conditions of a GEO RNA-seq study

Up-regulated or higher (250):
ABCA1, ABHD5, ACSL1, ACSL4, ACTN1, ADGRG3, ADM, AGO4, AGTRAP, AKIRIN2, ALOX5, ANXA3, ANXA5, APH1B, APOBR, AQP9, ARLN, ARRB2, ASAH1, ASGR2, ATP6V1C1, AZI2, B3GNT5, BAZ1A, BCL2A1,
BCL6, BPI, BST1, C19orf38, C1RL, C3orf86P, C5AR1, C5AR2, CARD6, CCDC125, CD302, CD55, CD58, CD63, CD93, CDA, CDKN2D, CEACAM1, CEBPB, CFP, CHMP2A, CKAP4, CPEB4, CSF3R, CXCL16,
CYSTM1, DEFA1, DGAT2, DNAJC13, DNTTIP1, DOK3, DPYD, DUSP1, DYSF, ELANE, ETS2, FAM157A, FAM53C, FAR2, FCAR, FCER1G, FCGR2A, FGD4, FGR, FLOT1, FNDC3B, FPR1, FPR2, FTL, FUT4,
GAB2, GCA, GLIPR2, GLT1D1, GLUL, GNAQ, GNB2, GNG10, GNG5, GPAT3, GPR141, GRINA, GRN, GSN, GYG1, H3-3B, HAUS4, HCK, HP, HPSE, HRH2, HSPA1A, IFITM2, IFNGR2, IGSF6,
IL17RA, IL1R2, IL1RAP, IMPDH1, IRAG1, IRAK3, IRS2, ITGAM, JDP2, KLHL2, LACTB, LAPTM4A, LCN2, LILRA2, LILRA6, LILRB2, LIMK2, LIN7A, LPCAT2, LRG1, LRP10, LTA4H, LTB4R, LTF, MAN2A2,
MANSC1, MAPK14, MBOAT7, MCEMP1, MEGF9, MLKL, MMP25, MPO, MS4A6A, MSRB1, MYD88, NAIP, NAMPT, NCF2, NCF4, NFAM1, NFE2, NIBAN1, NLRC4, NPL, NQO2, NUMB, ORM1, PACSIN2, PADI4,
PCMT1, PDLIM7, PGD, PGLYRP1, PGS1, PHC2, PIK3AP1, PLBD1, PLEKHO2, PLIN3, PLP2, PLSCR1, PLXNC1, PPP1R3B, PPP4R1, PRKAR1A, PYGL, RAB13, RAB1A, RAB31, RAB32, RAB5IF, RAB7A, RALB, RASGRP4,
RBM47, RBMS1, RBPJ, RFX2, RGL4, RGS19, RHOG, RHOT1, RNASE2, RNF130, RNF144B, RNF24, ROPN1L, RP2, RRAGD, RTN3, RTN4, S100A11, S100A12, S100A6, S100A8, S100A9, S100P, SDCBP, SEMA4A,
SERPINA1, SERPINB1, SH3GLB1, SIRPA, SIRPB1, SKAP2, SLC11A1, SLC16A3, SLC22A4, SLC6A6, SLC8A1, SLPI, SNX18, SPI1, SPTLC2, SQOR, SRGN, SRPK1, STX11, STX3, SULT1B1, TALDO1, TCN1, THEMIS2, TIMP1,
TIMP2, TKT, TLE3, TLR1, TLR2, TLR4, TLR5, TLR8, TMEM71, TRIB1, TRIM25, TRIQK, TSEN34, TSPAN2, TYROBP, UBE2J1, UBXN2B, VAMP3, VASP, VNN2, VSIR, WBP2, WDFY3, XPO6, ZNF516

Down-regulated or lower (250):
ABLIM1, ACSS1, AGK, AKR1B1, AKT3, ANKH, APBB1, APOL3, ARL4C, ATIC, ATOSA, AUTS2, BCL11B, BDP1, BTN3A1, BTN3A3, BUB3, C12orf57, CAMK2D, CAMK4, CARD11, CBLB, CCDC50, CCL4, CCL5,
CCR7, CD160, CD2, CD247, CD27, CD3D, CD3E, CD3G, CD5, CD52, CD6, CD7, CD81, CD8A, CD8B, CD96, CDC25B, CEP290, CEP57, CEP78, CFAP97, CHI3L2, CLEC2D, CTSW, CX3CR1,
CXCR3, DDX24, DENND2D, DGKA, DHRS3, DIMT1, DYRK2, EEIG1, EIF2B1, EOMES, ERVK3-1, ESYT1, ESYT2, ETS1, EVL, FCER1A, FCMR, FCRL3, FPGS, FYN, GATA3, GIMAP5, GIPC1, GLCCI1, GNLY,
GOLGA8B, GPR183, GPRIN3, GRPEL2, GSPT1, GTPBP8, GZMA, GZMB, GZMH, GZMK, HLA-DPA1, HLA-DPB1, HMG20A, ICOS, IKZF2, IKZF3, IL21R, IL24, IL2RB, IL32, IL7R, ILF3, ITGB7, ITK, ITPKB,
KLF12, KLRB1, KLRC1, KLRD1, KLRF1, KLRG1, KLRK1, KMT2A, LAIR2, LANCL1, LAT, LBH, LCK, LDHB, LDLRAP1, LEPROTL1, LPXN, LUC7L3, MAP4K1, MAP4K5, MAPRE2, MCM3, MDC1, MTERF4, MTMR2,
NAA16, NCBP2, NELL2, NFATC2, NFATC3, NIPA1, NLRC3, NOL8, NUCKS1, NUP210, OCIAD2, OFD1, OPTN, OXNAD1, PASK, PDK2, PDP1, PKIA, PLAAT4, PLCG1, PLCXD2, PPP3CC, PRF1, PRKACB, PRKCH,
PRKCQ, PRPF39, PRPS1, PTPN4, PTPRCAP, PYHIN1, QTRT1, RAB29, RAD1, RAD50, RALGDS, RAP2A, RASA3, RASGRP1, RBBP4, RCAN3, RETREG1, RFTN1, RMP64, RNF125, RORA, RP11-694O4.1, RP11-705C15.2, RRAS2, RRM1,
SAE1, SAMD3, SATB1, SCML4, SEPTIN11, SEPTIN6, SEPTIN9, SH2D1A, SKAP1, SLAMF6, SLC25A38, SLC38A1, SLC4A7, SLC5A3, SLC7A6, SLFN5, SMAD3, SMC4, SNRPN, SP4, SPAG16, SPN, SPNS3, SPOCK2, SRSF11,
SRSF8, SSBP3, ST3GAL1, ST6GAL1, STAT4, STK39, STMN1, SUPT3H, SYNRG, TBC1D4, TC2N, TCF7, TESPA1, TEX10, THEMIS, TIGIT, TLE5, TMC8, TMED3, TMEM204, TMEM263, TNRC6C, TOX, TRAC, TRAF3IP3,
TRBC1, TRBC2, TRDC, TRGC2, TRIB2, TRIM32, TXK, UBA2, UBASH3A, UBE2Q2, UBQLN4, UQCC2, URI1, UTP4, WDR54, WWP1, YWHAQ, ZAP70, ZBTB1, ZBTB24, ZBTB4, ZMYND11, ZNF600, ZNF831, ZRANB2
